# Mercuric Chloride-2.5 mg/kg in Water-Rat-Kidney-5d

Organism: Rattus norvegicus
Source: Enrichr library DrugMatrix
Set type: genes differentially expressed in rat or human cells and tissues after a compound
Resource: https://ntp.niehs.nih.gov/drugmatrix/

Up-regulated or higher (350):
Trappc1, Adi1, Nnt, Ppp2cb, Hnrnpa1, Hoga1, Ccdc47, Isg20l1, Ctsl, Lrpap1, Plau, Ube2g1, Ddx27, Gk, Timcc, Gabarap, Slc7a9, Rb1, Podxl, Spp1, Lage3, C13h1orf115, Perp, Hacl1, Mbd3,
Ltbp4, Ethe1, Atp5mc2, Hmga2, Pi4ka, Nlgn2, Mrpl16, Akr1a1, Arid2, Copg1, Sult1c2a, Uso1, Anapc2, Banf1, Zeb1, Ctdsp1, Ak4, Fmnl1, Umod, Atp6ap2, Rhot1, Bzw1, Rida, Cltc, Ciapin1,
Necap1, UGT1A6, Sec31a, Hypk, Ugdh, Itm2c, Dnajc8, Rmnd5a, Itgb1, Iah1, Taldo1, Cipc, Rere, Tubb4b, Wdr1, Stmp1, Sert1, Plbd2, LOC103690178, Atp5f1d, Ggh, Olfml1, Mgst1, Mllt6, Slc48a1,
Acox1, Slc40a1, Slc38a2, Cd74, Canx, Slc6a18, Larp4b, Ankrd13c, Slc7a7, Abhd14b, Msrb1, Gclc, Cyb5a, Agtrap, Folr1, Sypl1, Mtmr6, Gstm1, Gsta3, Slc38a3, Amfr, Sptbn1, Hfe, Fbxw11, Rai14, Sdhb,
Tmbim6, Galnt11, Mif, Kdelr1, Nherf1, Nfib, Akr7a3, Tollip, Hmgn1, Herpud1, Ephx1, Akr1b15, Coa5, Eif5, Ppp1r1b, Slc22a12, Cfl1, Atp1b3, Pgk1, Lamtor2, Bdh2, Rmdn3, Hp1bp3, Clcnka, Mrfap1,
Mtch2, Gstt3, Stat3, Chmp5, Stard7, Hnmt, Notch2, Hibadh, Bckdk, RT1-Da, Ivns1abp, Psmd4, Elovl1, Cldn7, Atp6v1a, Ppp2r1b, Tmed2, Tardbp, Prph, Tmed10, Fkbp5, Sumo3, Acaa1b, Clp1, Kcna2,
Ppp2ca, LOC685548, Gldc, Vamp2, Nr0b2, Napa, Tst, Anp32a, Tmem205, Rhoa, Cxcl12, Nat8f3, Bkgd, Plpbp, Pecr, Usp2, Pabir1, Cyp51, Kiaa1191, Echs1, Hspa5, LOC302085, Slc22a2, Acsm2, Rnf5,
Fbxw5, Ptpn11, Smagp, Mrpl43, Map2k1, Abcc4, Prkd3, Slc25a10, Prdx1, Ptgds, Nit1, Arf4, Srsf5, Aldh6a1, Kifap3, Cstb, Anxa5, Klf15, Hao2, Nme1, Popdc2, Tspan3, Pck1, Rfk, Oxa1l,
Arl8b, Ybx3, Septin4, Ube2b, Rtl8a, Prelid1, Ubqln1, Tsen34, Camta2, Etnk1, Slc17a5, Tpm4, Mbtps1, Slc3a1, Mrps18b, Chpt1, Pgap6, Mtmr2, Gdi2, Wls, Pcbp1, Cryz, Mgp, Tmem134, Tcp1,
C20h6orf136, Gatm, C1qbp, Esd, Rapgef5, Lgals3bp, Rad23b, Nr1d2, Dusp7, Hipk1, Eps8, Cndp1, Dusp2, Slc22a5, Snx3, Cryab, Slc27a2, Ak3, Dio1, Pyroxd2, Rdh16, Gsr, Rnps1, Nudt4, Bach1,
Cpt1a, Fth1, Epcam, Psma1, Cmpk1, Tacr1, Clta, Agrn, Ndufs7, Plac8, Fbp1, Nqo1, Bex3, Dapk1, Nop10, Ezr, Kti12, Cpq, Atp5f1c, Ccng1, Rnf181, Plod2, Abcf2, Cdk19, Pxmp2,
Bcap31, Grhpr, Nedd4, Me1, Atad1, Cycs, Calm3, Gdf15, Acadm, Zfp638, Pnpla2, Glul, Cyp2e1, Ube2z, Emc3, Micos10, Cdc50a, Usp8, Timm17a, Pgrmc1, Mgat3, Gclm, Bri3, Mgat4b, Rab11b,
Abtb2, Fmo3, Tomm22, Dab2ip, Ube2j2, LOC120102456, Anapc5, Coprs, Egf, Selenbp1, Sdhd, Dst, Rnasek, Tns1, Gbe1, Zfp354a, Gstp1, Scoc, Serp1, Suclg1, Atp6v1c1, Rnf10, Sec11a, Pnp, Cmtr1,
Rbm8a, Cavin3, Tff3, Ewsr1, Bgn, Unc5a, Tsc22d3, LOC690109, Snn, Sod2, Ugt2b7, Adss2, Emc10, Uba2, Abhd17c, Bsg, Sf3b2, Atp6v0e2, Tomm20, Aadat, Marchf6, Plekhb2, Gspt1, Rhcg

Down-regulated or lower (250):
Acadl, Acly, Acy1, Adamts1, Adora3, Ahcy, Anpep, Anxa1, Apcs, Apoe, Apoo, Arl6ip5, Aspa, Atp5f1a, Atp5mc1, Atp5mc3, Atp5mf, Atp5po, Atp6v1f, B3galnt1, Babam2, Bbs2, Bckdhb, Bmal1, Bola1,
Btf3, Btg2, C18h18orf32, Calb1, Calm2, Camk2n1, Ccdc126, Ccl2, Cdhr5, Cdkn1c, Ces1c, Chchd3, Churc1, Clcn1, Clk4, Clns1a, Cltrn, Cmbl, Cog2, Comt, Cops4, Cops6, Coq7, Cox5a, Cox7b,
Csde1, Cubn, Dao, Dcxr, Defb1, Dgat1, Diaph1, Dnajc15, Dnpep, Dpp7, Dram2, Dyrk2, Eef2, Eif4e, Ephx2, Espn, Fads1, Fahd2a, Fbln5, Flna, Fmc1, Fos, Fxyd2, G0s2, G6pc1,
Gadd45a, Gc, Gnmt, Gprc5c, Gpx3, Grpel1, Gsta2, H1f0, Hadh, Hexa, HIST1H4B, Hnrnpm, Hpgd, Hspa8, Hspe1, Htra1, Ibsp, Ifrd1, Igfbp5, Irf2bpl, Itpa, Jtb, Jun, Jup, Kank1,
Kdelr2, Khk, Kifc1, Klf4, Klf6, Kmt5a, Laptm4b, Ldha, Ldhal1, Ldhb, Lmcd1, Lrp2, Ltap1, Macrod1, Macroh2a1, Marcks, Mpst, Mrpl15, Mrpl18, Mrpl28, Mrps23, Mrps33, Mtarc2, Mtmr11, Ncbp1,
Ndrg1, Ndufa5, Ndufb5, Ndufb7, Ndufb8, Ndufv2, Nedd8, Nek7, Nfe2l2, Nme2, Nptxr, Nrep, Oplah, Osgin1, Pacc1, Pah, Pdcd6ip, Pdia3, Pdzk1ip1, Pelo, Pfdn5, Pgcka1, Pias1, Pnrc1, Polr2f,
Polr2g, Ppa1, Ppp2r5c, Prdx2, Prodh2, Psat1, Psma6, Psmb10, Psmb3, Psmb7, Psmc2, Psme1, Psph, Ptcd3, Pts, Rab17, Rack1, Rbbp7, Rbis, Rbp1, Ren, RGD1561181, RGD1565157, Rnaset2, Rnls,
Rnpep, Rpl10, Rpl12, Rpl32, Rpl39, Rpl6, Rps10, Rps11, Rps15, Rps17, Rps19, Rps20, Rps3a, Rps6, Rpsa, S100a16, S100a4, Sar1b, Sat2, Scnm1, Scrn2, Sdcbp, Selenof, Selenop, Sephs2,
Sertad1, Slc16a1, Slc25a25, Slc25a30, Slc9a6, Snrpel1, Son, Sostdc1, Spata7, Spp2, St3gal6, Stmn1, Stt3b, Sub1, Tagln2, Tbca, Tceal9, Tfam, Tgm2, Tgoln2, Thap4, Timm10, Timm10b, Timm13, Tmed7,
Tmem14c, Tmem223, Tmem256, Tmem50a, Tmem51, Tpt1, Trappc6a, Trim35, Tsc22d1, Tspan8, Txnip, Tyrobp, Uqcc2, Uqcrh, Urod, Use1, Usf2, Vapb, Vegfa, Vps29, Washc3, Xylb, Zfp36, Zfp36l1, Zfp36l2
